Organism: Homo sapiens
Source: Harmonizome dataset CMAP Signatures of Differentially Expressed Genes for Small Molecules
Set type: small molecule perturbation
Association: gene-small molecule associations by differential expression of gene following small molecule perturbation
Measurement: gene expression by microarray

Increased expression (97):
- CYSLTR1 (cysteinyl leukotriene receptor 1)
- VGF (VGF nerve growth factor inducible)
- CDH8 (cadherin 8)
- STC2 (stanniocalcin 2)
- CCL13 (C-C motif chemokine ligand 13)
- VSIG4 (V-set and immunoglobulin domain containing 4)
- CTSE (cathepsin E)
- SIGLEC8 (sialic acid binding Ig like lectin 8)
- CYP7B1 (cytochrome P450 family 7 subfamily B member 1)
- B3GALT2 (beta-1,3-galactosyltransferase 2)
- CHRNA10 (cholinergic receptor nicotinic alpha 10 subunit)
- TRD (T cell receptor delta locus)
- CEACAM7 (CEA cell adhesion molecule 7)
- F2RL2 (coagulation factor II thrombin receptor like 2)
- NEUROG1 (neurogenin 1)
- IHH (Indian hedgehog signaling molecule)
- PIK3R4 (phosphoinositide-3-kinase regulatory subunit 4)
- KLHL25 (kelch like family member 25)
- AIF1 (allograft inflammatory factor 1)
- SAMD4A (sterile alpha motif domain containing 4A)
- OTOF (otoferlin)
- CMA1 (chymase 1)
- ANKRD12 (ankyrin repeat domain 12)
- ELSPBP1 (epididymal sperm binding protein 1)
- GTPBP1 (GTP binding protein 1)
- PDGFB (platelet derived growth factor subunit B)
- LINC00652 (long independently transcribed non-coding RNA 652)
- CRYBB1 (crystallin beta B1)
- THPO (thrombopoietin)
- CA4 (carbonic anhydrase 4)
- FGF18 (fibroblast growth factor 18)
- EGR2 (early growth response 2)
- TNFAIP3 (TNF alpha induced protein 3)
- TGFB2 (transforming growth factor beta 2)
- FOS (Fos proto-oncogene, AP-1 transcription factor subunit)
- CHAC1 (ChaC glutathione specific gamma-glutamylcyclotransferase 1)
- MFAP5 (microfibril associated protein 5)
- GPD1 (glycerol-3-phosphate dehydrogenase 1)
- CDH6 (cadherin 6)
- RBP3 (retinol binding protein 3)
- CCDC85C (coiled-coil domain containing 85C)
- SFI1 (SFI1 centrin binding protein)
- FRMD4B (FERM domain containing 4B)
- PPP4R4 (protein phosphatase 4 regulatory subunit 4)
- MAFF (MAF bZIP transcription factor F)
- IGHM (immunoglobulin heavy constant mu)
- MORN1 (MORN repeat containing 1)
- CEACAM21 (CEA cell adhesion molecule 21)
- PRELID3A (PRELI domain containing 3A)
- PRSS12 (serine protease 12)
- N4BP2L2 (NEDD4 binding protein 2 like 2)
- CHRNA1 (cholinergic receptor nicotinic alpha 1 subunit)
- KCNJ4 (potassium inwardly rectifying channel subfamily J member 4)
- TSSK2 (testis specific serine kinase 2)
- DSC1 (desmocollin 1)
- ZFP36L2 (ZFP36 like 2 zinc finger CCCH-type)
- IL6 (interleukin 6)
- PCSK6 (proprotein convertase subtilisin/kexin type 6)
- GRM4 (glutamate metabotropic receptor 4)
- WNT3 (Wnt family member 3)
- GNG4 (G protein subunit gamma 4)
- PADI4 (peptidyl arginine deiminase 4)
- EPHA7 (EPH receptor A7)
- NCLN (nicalin)
- RUNX1 (RUNX family transcription factor 1)
- IGKV1-5 (immunoglobulin kappa variable 1-5)
- SPIB (Spi-B transcription factor)
- SOS2 (SOS Ras/Rho guanine nucleotide exchange factor 2)
- STRN3 (striatin 3)
- FCER2 (Fc epsilon receptor II)
- MAP2K7 (mitogen-activated protein kinase kinase 7)
- SYT5 (synaptotagmin 5)
- COMT (catechol-O-methyltransferase)
- PTPRR (protein tyrosine phosphatase receptor type R)
- MSR1 (macrophage scavenger receptor 1)
- NF1 (neurofibromin 1)
- MBNL1 (muscleblind like splicing regulator 1)
- FAABTP (fatty acid amide binding transmembrane protein)
- G3BP1 (G3BP stress granule assembly factor 1)
- UAP1L1 (UDP-N-acetylglucosamine pyrophosphorylase 1 like 1)
- SPINK5 (serine peptidase inhibitor Kazal type 5)
- GEM (GTP binding protein overexpressed in skeletal muscle)
- EGR1 (early growth response 1)
- DRP2 (dystrophin related protein 2)
- NCR1 (natural cytotoxicity triggering receptor 1)
- DDIT4 (DNA damage inducible transcript 4)
- COL3A1 (collagen type III alpha 1 chain)
- KANSL3 (KAT8 regulatory NSL complex subunit 3)
- IL11 (interleukin 11)
- SLA (Src like adaptor)
- CSN2 (casein beta)
- LCOR (ligand dependent nuclear receptor corepressor)
- RGS12 (regulator of G protein signaling 12)
- RS1 (retinoschisin 1)
- ATF3 (activating transcription factor 3)
- PTGS2 (prostaglandin-endoperoxide synthase 2)
- PPP1R15A (protein phosphatase 1 regulatory subunit 15A)

Decreased expression (96):
PPP4R3B, SALL2, HAUS6, SHROOM2, GUCY1A1, ARHGAP24, MBTD1, MBTPS2, DOLK, TGDS, PPIP5K1, COLGALT2, UNC119, ZNF239, FZD3, CPA4, RINT1, LMNB1, MAGEH1, STAG3L4, PRR15L, ST6GALNAC2, NDRG4, ZNF839, TMEM177,
ZNF365, KATNBL1, TMEM268, ANKFY1, FAM169A, KIAA0753, ADAMTS3, SEMA4D, ZNF177, ICE2, RIOX1, DFFB, ERAP2, ZNF276, EPHX2, KRCC1, CTSO, ARHGEF1, ZNF274, INPP5F, CCNA1, TRMT13, CHMP7, JCAD, PCYOX1L,
PAIP2B, PTK6, MAP3K5, GUSBP3, SAYSD1, NLRX1, ZNF204P, TGS1, ZNF696, STAC, PAK6, CHEK2, NDP, MITF, MUM1, POLR1B, TRIM68, ARHGAP45, DNAJC28, ACTR8, MEIS3P1, LOC100272216, HPS6, PLA2G7, YY2,
ACADSB, ZNF629, ZNF7, MUTYH, ASB13, CEP70, PTPN13, ZXDC, SH2D4A, TMEM132A, SMUG1, CBR3, FAM50B, TARS2, SLITRK5, OSGEPL1, POP1, PRR7, RANBP17, IRF1, NHLRC2

Gene list: bisacodyl-4616
